Gene list: CPC006 HCC15 6H-dorsomorphin dihydrochloride-10.0
Species: Homo sapiens
Database: Enrichr library LINCS L1000 Chem Pert
Set type: genes differentially expressed after treatment with a drug or compound
Resource: https://clue.io/

Up-regulated or higher (115):
PRPF18, KLHL22, DPYSL4, BAZ2A, EPOR, EDEM3, C2orf68, CPA2, DMWD, BABAM2, CYP51A1, SHTN1, AHCYL2, AMDHD2, ATP6V0A1, CAT, C2orf72, MTMR7, TM4SF1, ZNF512B, DKFZP434A062, CARMIL1, HUS1, FGFR4, CD84,
LLPH, DAP, TAPBPL, OR10J1, NPR2, ADAMTS8, ITGB4, RAD50, EP400, ATXN10, ASPH, ASCC3, ETF1, PPP2R5D, CLCNKB, GFAP, MARS1, CLCN4, ARHGEF6, HSPG2, FAM234B, P2RY14, IFT81, DDX28, CEP104,
LDLR, COX7C, ASPN, NRXN2, GAPDH, AGRN, KCND3, AGPAT1, PTPRC, ING1, KRT38, IDH3A, CEP76, ZNF10, HUNK, DYNC1LI2, HNRNPA3, KIF17, ITGA4, DLGAP2, PGRMC1, GM2A, NPTN, CCR1, MTCL1,
PIGF, IGFBP1, KAZN, CBFA2T2, GJB3, P2RY13, ARID4B, NR0B2, HACL2, ERG, NR3C1, ATOSB, NOP14-AS1, EI24, PAX8, TNFRSF25, ALPK1, SYTL2, LAMB4, NOTCH1, PCLAF, HNF4A, UTP14A, ITCH, LOX,
MAPKBP1, HMBS, MOG, IDUA, SLC14A2, TBC1D1, SPAG1, ANK1, NR2E3, ARIH1, SYNRG, C6orf47, KCNMA1, TGFB2, LIG3

Down-regulated or lower (87):
ACO2, ACTL8, AFM, AGGF1, AGK, ANO10, APOBEC3G, APPBP2, ARHGAP25, ATOX1, ATP2C1, B4GALT7, BABAM2, BAMBI, BGN, BLOC1S1, BMP2K, CASP3, CCKBR, CCR9, CD8A, CDH8, CEP350, CHIC2, CLEC16A,
CNPPD1, COPB2, COQ8A, CSNK1G1, CYP1B1, CYP39A1, CYP4A11, CYP4B1, DDX19A, DHRS12, DLGAP1, DNASE1L1, DPM3, EGFR, ELAVL1, ELK4, EPB41L2, ERC2-IT1, FAM120A, FCAR, FFAR2, FKBP4, FLOT1, FXR1, GADD45A,
GAP43, GFER, GH1, GUCY1B1, HNRNPH2, HSPH1, IL1B, IPO13, JADE2, JMJD6, KCNJ12, KLHL21, LHX2, LPAR2, LST1, LYRM1, MELK, MYDGF, NNT, OXA1L, PCM1, PRG4, PSMA7, RNH1, RUSF1,
SLC38A6, ST7, STAT5B, VAPB, ZNF783, ZNF787, ZNF79, ZNHIT2, ZNHIT3, ZNHIT6, ZSCAN12, ZYX
